# CRCGN017_MCF10A.TP53.M_24H:F20

Organism: Homo sapiens
Source: Harmonizome dataset Carcinogenome Chemical Perturbation Carcinogenicity Signatures
Set type: small molecule perturbation
Association: gene-small molecule perturbation associations by differential expression of gene following small molecule perturbation
Measurement: gene expression by L1000 assay

o,o-diethyl o-(4-nitrophenyl) thiophosphate 33.99 um perturbation at 24 h in MCF10A.TP53.M (Carcinogenome)

Increased expression (15):
- CXCL2 (C-X-C motif chemokine ligand 2)
- STK10 (serine/threonine kinase 10)
- CXCR4 (C-X-C motif chemokine receptor 4)
- WFS1 (wolframin ER transmembrane glycoprotein)
- CCP110 (centriolar coiled-coil protein 110)
- CCL2 (C-C motif chemokine ligand 2)
- GNAI1 (G protein subunit alpha i1)
- LGMN (legumain)
- VGLL4 (vestigial like family member 4)
- RNF111 (ring finger protein 111)
- MCUR1 (mitochondrial calcium uniporter regulator 1)
- NUP205 (nucleoporin 205)
- RBP4 (retinol binding protein 4)
- CYREN (cell cycle regulator of NHEJ)
- LTF (lactotransferrin)

Decreased expression (11):
- ENOPH1 (enolase-phosphatase 1)
- BASP1 (brain abundant membrane attached signal protein 1)
- BAG3 (BAG cochaperone 3)
- SLC7A5 (solute carrier family 7 member 5)
- GDF15 (growth differentiation factor 15)
- TP53 (tumor protein p53)
- GRN (granulin precursor)
- TENT4A (terminal nucleotidyltransferase 4A)
- PRUNE2 (prune homolog 2 with BCH domain)
- LLGL2 (LLGL scribble cell polarity complex component 2)
- CDK18 (cyclin dependent kinase 18)
